Organism: Mus musculus
Source: Enrichr library HDSigDB Mouse 2021
Set type: gene signatures collected for Huntington's disease research
Resource: https://www.hdinhd.org/

Genes (16):
- Adm (adrenomedullin)
- Bag3 (BCL2-associated athanogene 3)
- C5ar1 (complement component 5a receptor 1)
- Ddi2 (DNA-damage inducible protein 2)
- Dnajb1 (DnaJ heat shock protein family (Hsp40) member B1)
- Gprc5a (G protein-coupled receptor, family C, group 5, member A)
- Hspa1a (heat shock protein family A (Hsp70) member 1A)
- Hspa1b (heat shock protein family A (Hsp70) member 1B)
- Hspb1 (heat shock protein family B (small) member 1)
- Maff (Maf bZIP transcription factor F)
- Nfil3 (nuclear factor, interleukin 3, regulated)
- Rgs1 (regulator of G-protein signaling 1)
- Serpinh1 (serine (or cysteine) peptidase inhibitor, clade H, member 1)
- Stc1 (stanniocalcin 1)
- Tmie (transmembrane inner ear)
- Zc3h12a (zinc finger CCCH type containing 12A)

Set: Genes Up-Regulated In Human Asymptomatic HD Caudate Vs Control GSE129473
Study: GSE129473
